Organism: Homo sapiens
Source: Harmonizome dataset NIBR DRUG-seq U2OS MoA Box Gene Expression Profiles (part 1 of 2)
Set type: drug perturbation
Association: gene-drug perturbation associations by differential expression of gene following drug perturbation
Measurement: gene expression by RNA-seq

Increased expression (1153):
FCGR2B, HSPA1A, IGFBP1, TIRAP, DNAJB1, DRC7, NR1H4, ARC, HSPA6, TNF, BATF, TMA7, TPT1, ADGRA1, RPS13, EIF1, EGR4, CDKN3, RPL12, RPS2, GCNA, HSP90AA1, RPS6, TMBIM6, TMSB10,
FRG2, MT2A, ATP5F1E, RPL37, PTGES3, RPL7, RPL26, RPS3A, TRMT112, ALLC, RPL9, OCIAD2, HSPE1, FOSB, RPL31, HMOX1, MYL12A, SLIRP, RPL36AL, RPL23, RPS8, RPS4X, BTN3A3, ZFAND2A, NHLH1,
CD63, RPS24, POMP, RPL38, RPL27A, RPS27A, RPS20, EIF3K, EEF1B2, XBP1, ERH, RPL19, VCX2, VIM, S100A10, NBEAL1, NDUFA6, ELOC, NACA, RNASE1, LDHB, ATP5PF, MKKS, IL23A, LDHA,
SERF2, PDCD5, RPL22, PSMB2, HSPA1B, XAGE1A, RANBP1, CACYBP, ATP5PD, YWHAB, MRPL33, SEC61G, TIMP1, FRG2C, OSER1, RPL35, RPS23, B2M, HSBP1, RPL5, CCT5, ARF4, FKBP3, RACK1, MYL12B,
CSF3, IER2, UNCX, HERPUD1, NLRP4, COX6C, DUSP2, BAG3, AIMP2, PSMA3, NDUFC1, RSL24D1, RPA3, PSMB1, RPL35A, TRIB3, EIF3M, GSTP1, UBC, UBE2D3, TCP1, NDUFA12, MT1E, COX7B, THAP4,
VCX, MTCH2, RPS12, ATP5MF, DGUOK, DDIT3, FOS, MIMS1, GAL3ST1, ID4, TXNDC17, RPL11, RPL4, LOC102724023, RPL32, DDX5, MUC5AC, PEBP1, ATP5IF1, VMP1, SOD1, DSTN, MLC1, NME1-NME2, FRMD6,
SUB1, PFDN5, LSM3, SRP72, NME2, NME1, RPL36A-HNRNPH2, NPM1, HSPH1, JUN, ATP5F1C, EBNA1BP2, DHX9, NDUFB4, TMED10, PEA15, PFDN2, PPP1R15A, ATF4, HSPA5, SLC25A21, MRPL51, HINT1, SNRPF, SNRPD2,
COX6A1, ACTG1, RPL6, INSIG1, BOLA3, NOP58, S100A11, SNRPD3, ATP5PB, EEF1A1, SELENOW, UBE2V1, EIF5, SSR3, MCFD2, EGR1, GTF2A2, CRYBA4, VGF, AHCY, YTHDF1, PSMB4, NDUFB8, DAD1, AHSA1,
CMSS1, COX5A, PPA1, SKP1, ERICH1, CCT6A, PSME2, NPIPB7, ATP6V1G1, ACTN2, RPL26L1, DNAJB9, RGS2, DBI, BUB3, TYMS, PSMA6, UQCRQ, PSMA2, PLPPR1, CNBP, SEC61B, UFD1, SSR1, HLA-G,
ANXA5, RTN4, PSMA7, LRRC37B, DAZAP2, LSM5, TOMM5, SLC25A5, CSKMT, RBX1, VPS29, SLC39A9, ARRDC3, ID2, TXNL1, MCTS1, NR4A1, ARL9, PAGE2B, ZCRB1, RPL29, MRPS18C, COX17, MORF4L2, RPS21,
RNASE7, PABPN1, HSPE1-MOB4, RBM3, AMHR2, POTEF, MYCT1, CCT4, PABPC1, YBX1, PLIN5, CKM, MRPL18, MMP3, ZNF669, UBL5, SPCS3, TATDN1, RPL15, RRAD, PAGE2, NXT2, PTTG1, DNAJB11, RPL39,
POLR2K, RPS27L, CNIH4, KRT10, TRA2B, ZFP36, SOD2, PPP3CA, EIF3L, PCNA, TMEM123, SPCS1, SSBP1, RPLP2, NDUFAF2, TCEAL7, UTP11, DNAH10, SNX16, C1S, CREBRF, ATP5MC2, LTA, TMEM14A, PSMC2,
DEDD2, HSPA1L, GOLT1B, SDHB, FN1, MDH2, ANAPC13, SF3B6, RPL14, LAMA2, AHCYL1, SRP14, RPL27, CSAG3, RUMY1, TNFAIP8L2-SCNM1, NDUFB2, TSEN15, DDIT4, OCIAD1, SERP1, UFC1, HACD3, DCUN1D5, GSTO1,
ZBTB11, CD164, SAR1A, LURAP1L, RPL17-C18orf32, ENY2, NAP1L1, SNRPG, ADIPOR2, NUDT21, PAPOLA, CCN2, VMA21, ATP5PO, NAA50, NDUFAB1, TMEM167A, HEBP2, PSMA1, PSMA5, RSRC2, KLF10, SLC38A1, CLDN6, EXOSC8,
CBX3, ARPC2, MAP3K13, POU2F2, GGT1, PAIP2, CIAO2A, SUN3, NR1D1, LNX1, DUT, HBA1, NHSL2, SCG5, INTS6, GPN1, EIF3E, COX7A2L, DNAJA1, ATG3, SET, COX20, LEPROTL1, C12orf75, GHITM,
NDUFS5, CA3, PTAFR, FDPS, MSX1, DCAF13, ATP5MF-PTCD1, TP63, SRP19, DNAJB6, XKR7, SARAF, SAP18, SH3BGRL3, SLC9A5, COPS8, EIF4G2, PDIA6, CDK2AP1, TARDBP, ATP5F1B, WASHC2A, TTC33, YKT6, EIF2S2,
NSA2, CENPN, OTOP2, C11orf96, HIKESHI, KCNT1, PCLO, LTAP1, RHOA, NDUFC2, OSTC, LYSMD3, GDI2, POTEJ, MTHFD2, CAV1, TMEM14C, PSMD14, GMNN, PIN4, DNAJA4, MIDN, SLC20A1, SNAI1, ITGAM,
RPL23A, MRPS15, GTF3C6, MRPS6, MAP1LC3B, CIAO2B, PAICS, PTF1A, PTS, EEF1G, PSMB7, EIF3H, HSPD1, NDUFV2, MOB4, CHORDC1, MFAP5, RPGR, PCLAF, ATF3, PPIA, UQCRB, DRC5, CDKL3, BTG3,
SKA2, NDUFB3, PTGS2, GDI1, PPIB, GNG12, TMX1, HIGD1A, IL11, NDUFB1, PRMT3, NDUFB6, BZW2, PPP1R10, TUG1, ZNF367, SRSF2, C1QBP, ADIPOR1, CCT2, HNRNPK, KLRC2, PSMD7, CHCHD2, RIDA,
SERPINA1, COX7C, FBXO30, TMED2, TAF7, TMEM230, SRFBP1, NKIRAS2, MMADHC, HLA-B, ATF7IP2, SELENOS, THOC7, CYCS, AGA, YWHAQ, PPY, PURA, GMFB, C11orf98, GLRX, PSMG1, WBP2, GCA, PLA2G4C,
AP3S1, NACA2, CRELD2, TRAM1, NMRK1, PCNP, SLC16A1, APOL6, MAFF, ANKRD12, MRPL3, NQO1, SNAPC1, OLA1, HNRNPA2B1, PTMA, HBA2, ARHGAP26, MAD2L1, HSP90B1, TOMM7, PSMB3, PMAIP1, DMTF1, UBE2N,
MRPS16, CAMK2N1, CNIH1, VPS37A, PDIA3, SLC3A2, PRDX4, NDUFS6, SCFD1, BANF1, COMMD8, NUPR1, PPP6C, IGFBP7, LAPTM4A, MIS18A, CANX, YAE1, SEC24A, ASNS, PRPS1L1, BMP2K, SEC11C, BRD2, UBE2E1,
EXOSC3, CSTF3, ELF3, SPARC, CCDC121, KLK6, JMJD6, MRPL35, LSMEM1, PTP4A2, CMC2, ETV3, VDAC1, SNRPB2, RMDN1, UBE2T, SNAP23, TSPYL4, IER5, LACTB2, SBNO1, MRPL1, KHSRP, PLXDC1, MS4A4A,
PDCD2, SNX3, NKRF, HMGN3, FBXO17, PYURF, SUMO1, ACYP1, TYW3, SRI, HRNR, SRSF10, GPAT3, MAD2L1BP, HSPA9, PFN1, TFG, AMZ2, HPRT1, THBS1, KIF16B, MRPL21, XRCC4, S100P, NFXL1,
YBX3, RAB13, LIMA1, PCDH8, LAMTOR3, RCAN2, FAM199X, CAPZA1, DUSP12, DNAJC19, SFT2D1, SLC33A1, RAB5IF, CCL26, FCF1, TAF1D, ATP6V1D, MRPL19, CRLS1, UBE3D, RGS7, GADD45A, EIF4B, SERPINE2, ING1,
RNASEH2A, ARMC10, SEC31A, ATP1B3, NOP10, UCHL3, ADM, TIPRL, UQCRH, CPNE4, NDUFC2-KCTD14, PYROXD1, MFF, PET100, RNF103, DXO, RNMT, GSKIP, MAGOHB, SIRT1, INHBA, MGLL, MDH1, RNF11, PRR20G,
BCAS2, NAE1, WASHC4, SEM1, RPP40, UBA52, BCL2L2-PABPN1, COMMD3-BMI1, COL6A1, PPP3R1, RECQL, ITM2B, KRR1, BZW1, ZNF460, ITGB3BP, CHMP5, CLASP1, PPP1R18, RHOB, CKS1B, VTI1B, ALG8, TNFRSF12A, TAF13,
SDHD, ORMDL1, C1orf52, PTBP2, TXN2, FIP1L1, CEBPG, LPXN, ZCCHC7, PRKD3, SNRPE, TMEM33, PLRG1, EMP1, RGS16, NEDD1, EID1, LEAP2, ABHD3, GGH, MAP1LC3B2, TENT5C, SYP, CAMTA1, TKT,
CCDC90B, PRKCE, PA2G4, ATP6V1E2, CFAP36, TMEM14B, STK40, GGCT, METTL5, MYO19, FBXW11, HPS5, LOX, NDUFAF4, MSN, HPCAL1, ZNF789, PPP2CB, RXYLT1, THAP5, SRSF1, CHD1, TCEAL9, ATG12, HMGN1,
CAP1, SMAP1, SYPL1, HMGN2, RCN1, VASP, LBHD1, CCT8, NUDT6, KBTBD2, PIM3, USPL1, AGPAT5, LRRC59, ERO1B, SCYL2, ETV4, HMGA1, RPF1, GOLGA4, TXNDC9, ACTN1, TMED5, ANXA1, UFM1,
PPP2R5C, RTRAF, PI3, SEPTIN2, SEC24D, ZNF554, WDR37, KAT6B, MMP10, DNAJA2, ATP5ME, UTP23, CMPK1, PDHA1, SPAG1, SGK1, ZNF101, NAA16, SLC7A5, GLCCI1, MOB1A, CKLF-CMTM1, WASHC3, B4GALNT3, PFDN4,
DNTTIP2, SAE1, GDNF, SP4, TMEM161B, CHURC1, ARL6IP6, SREK1IP1, TM2D1, HOMER1, TMA16, VTA1, ALG5, GPN3, KLF11, ZFAND5, BEX2, ANKRD10, PCMT1, FAM162A, AK2, NID1, CDO1, EEF1E1, HDDC2,
CAAP1, STK35, SPOCD1, FAM133B, NCOA7, LYAR, CD44, C11orf58, GALK2, DDX39A, TAMM41, PPIH, PPCS, CKLF, THOC2, TMBIM4, DHFR, CCNK, RBM39, ANXA2, FRG1, ACTR10, MANF, TOGARAM1, FABP5,
UQCRHL, IL4I1, SIKE1, BAG1, TFB2M, IRF2BP2, FTH1, ATP6V0E1, POLR2G, VANGL2, CHMP2A, AZIN2, TMEM79, TRPV2, AFTPH, LGALS8, HYPK, IFT20, ATP6V1C1, SPCS2, CLVS1, FRA10AC1, DAND5, MPC2, PRPSAP2,
RAD51C, ZFAND6, LITAF, HS2ST1, SAR1B, ATP6AP2, FAM32A, PIGP, MRPL47, SF3B1, CNOT7, AUP1, A2M, BCL2A1, CNN3, NCOA4, DDAH1, SUGT1, GLRX3, ATP1A4, RBM15, THAP2, CD99, NAA20, NBDY,
RAN, ABCE1, RANBP2, TBC1D30, ARHGEF37, HNRNPF, WHR1, MORF4L1, PSMD6, OSTM1, DSCAM, CNPY1, VSTM1, SLC36A1, ELOVL4, GON7, KCNAB2, MORC3, KBTBD4, C8orf76, GCH1, PPP2R3C, BRIX1, SELENOT, MAGEB2,
TOMM20, PDHB, EN2, SEH1L, TMX2, NDUFB5, FEZ2, LTN1, EAF1, SCN4A, GVQW3, STRN3, COLEC11, PTDSS1, PLEKHB2, DBF4, ZNF711, DOCK4, SLC39A14, FGF1, MRPS30, HTRA3, SLF2, RHOBTB3, CSNK2B,
MRPL32, TUBB2A, MLF1, CCDC170, ZFP36L1, CCNH, CT83, CBLL1, CYP2U1, PPP2CA, VSIG2, ABITRAM, NFATC1, SYF2, PSAT1, RAD51AP1, MITD1, MGST2, C20orf144, TBPL1, MTX2, RCC1, RALGAPB, EPM2AIP1, KDM6B,
ZNF143, PRDX3, IER5L, HNRNPH1, ACOT13, FLII, SMCR8, CERS6, STIP1, ERI1, DNAH14, BBIP1, SCARB1, IDI1, CFAP20, AKIRIN2, TPM3, IL1RAP, ARMCX1, ALCAM, LY6K, MCOLN1, NT5C3A, FAM177B, SEMA3C,
ABCB1, EYA3, HSPA2, RAPGEF6, TBCE, GCLM, GTF2F2, NRXN3, DPH3, HOXA9, CCDC163, BKGD, CISD2, SETX, SENP7, LGALS3, ATIC, SPRTN, ERP29, TNPO3, REEP5, RWDD1, COPB2, EMC3, CATSPERG,
CASP4, TOMM6, KMT2E, TAF10, PSMA4, DZIP3, ITGB1BP1, PCDHB16, LRRC37A2, IFITM1, TSLIG1, LIN7A, CDKN2AIP, NPIPB15, UBE2D2, SLC25A4, MGST1, ZNF836, RPN2, ACLY, RFK, CREG1, CFH, IGFBP4, C5orf34,
FAHD1, FKBP9, PLGLB2, SEPTIN7, ANAPC10, S100A9, IBTK, ARPC3, PCF11, SAA2, TRIB1, ESD, SOX4, DCDC2C, WDR36, NIFK, VCPKMT, TNRC6C, RFPL4A, NFE2L2, PABPC4, TMCO1, AREG, CD82, SMIM14,
YME1L1, CXCL8, PLAAT1, SS18L2, PPP1R2, SPANXB1, AFF4, ASPH, C17orf75, SMIM30, CLIC4, ZNF582, TAX1BP1, PPP2R5A, MYO5B, MT1H, COXFA4L3, RAP2C, MIA, GLIPR1, ATP2B1, LYPLAL1, TIMM17A, CRIM1, UQCR10,
HMGB1, ADCY7, KCNJ12, CDC27, FOXN2, ESM1, REPS2, RBM25, TMEM59, PNRC2, KTN1, EMP3, ZC3H14, SOAT2, HAUS2, PLOD2, TUSC3, URI1, CAPZB, SLC7A11, ACTA1, PTPN12, TUBA1A, ENAH, DOCK7,
DUSP16, TRMT6, MTPN, GNG4, KIF5B, TAGLN2, DDR2, PARD6B, PTRH2, CLIC1, TFRC, CHRNA4, DDX10, METTL21A, SPTBN1, HOXA7, RAB7A, SCOC, ZNF69, ALG3, NPTN, IFRD1, SLC9D1, NOL7, SF1,
SLC71A2, TTC14, LTA4H, EIF3D, UBFD1, GPHRA, EIF2S1, ARL5B, ZNF555, EIF3J, ZMYM6, SEC11A, SNU13, MAZ, PIGF, ITGA2, ANKRD37, ALG10B, GSG1, CAVIN2, CRYGS, MINPP1, MTRF1L, M6PR, LARP1,
MAPK10, BECN1, PSENEN

Decreased expression (2622):
DHRS2 P3H4 UBTF DTYMK MRPL14 BCAR1 PPP1R9B PLEKHG3 MAPK12 NNMT LUC7L MSRB1 PHLDA3 FADD HYAL2 YDJC ID3 CCDC12 COMMD5 PHF23 NF2 SAC3D1 VPS28 SYTL1 GRWD1
REXO2 RAB34 PSMC3 SDF2L1 SAFB NR2F6 POMGNT2 TNIP1 LMNA SELENOO RHOG TRIP6 WFS1 KEAP1 RRP1B UQCC3 CCDC167 OXLD1 MAPKAPK2 PMPCA GSDMD PCYT2 POP7 CANT1 WNT6
PDZD2 THAP7 NPLOC4 VPS72 EMILIN2 GPC1 CCS METRNL ARHGEF40 TUBB CENPB ZBTB45 PAF1 NINJ1 CENPM CDK11A PPIE PRPF31 MRPL30 MVP PACSIN3 CMTM3 SNX17 FOXS1 C1orf198
SUV39H1 RRP36 MAGED2 SUN2 COMMD4 CCT7 CCM2 FDXR CITED2 RTL10 MOB2 E4F1 AP2M1 TRAPPC1 AP5B1 ZCCHC24 MAF1 TIMM22 UNC119B SLC33A2 PSMB5 SLC66A2 SERPINH1 CALR SAP30BP
DOK1 PDXK CHMP6 HDGFL2 LAMTOR4 DPEP3 NT5C TMEM177 TSEN54 PPM1G TNIP2 CHMP7 COX8A SMAD3 SAFB2 FZD2 FAM50A MKS1 THOC6 TMEM115 HSD17B10 NECTIN2 MRPL12 LRPAP1 RMND5B
HDAC5 FASTKD4 PPP1CA MRPS34 PAQR4 RASA4B ERI3 SYNPO ASB6 METTL1 NT5C3B ALDH1B1 MTFP1 BOK PLXNB2 CDC42EP4 HDLBP UNC45A CYBC1 METRN AP2S1 GNA12 ARL4C PTGES2 CUEDC1
USP25 FAAP20 NELFB TRAF7 LAGE3 SSNA1 SERPINB6 SYNGR1 FBXL15 TRPC4AP THOP1 HIRIP3 TBCD PARP2 DDAH2 TUBB4B SREBF1 MAGED4B DDX54 MAP1S EIF3C UBE2J2 PPP4C PAFAH1B3 MAGED1
TNFRSF1A SRMS HACL2 NAGLU AURKB SDC1 GJD3 CIAO1 CARHSP1 NTHL1 TUFM FAM193B RABAC1 EIF3B PRPF4 MRPL34 SCAND1 OGFR ZNF574 ABCF3 POLR2E BRICD5 APEX2 ARMC7 CHD4
LCMT1 AP1M1 MXD3 GEMIN4 USP22 KRT75 ZMYND19 CDCA4 NPPC ISCA2 KIF2C LUZP1 KLC4 DSE KLHL25 MCRS1 DHCR7 PMM1 ANAPC11 BRAT1 PLCD1 CCNI TIMM44 MAGI1 MIEF2
BCAT2 FES TIMM17B ARL2 CNPY3 CSDC2 MMACHC SF3B2 ECH1 UBE2Z VARS2 MEPCE ZNF593 MAPK7 RPS5 TMEM109 GPRIN1 EDC3 RXRB YIF1A PRPF8 TRMT2A MICALL1 BCL7C INTS1
ASL RPL18 RNF216 KIAA2013 RNF187 WDR5 SPPL2A TSTD1 CLDN4 RPP25L KIFC1 ZNF581 MYEOV MOGS RASSF7 NAPRT LRRC14 NAT14 SMARCB1 PITPNM1 MAN1B1 ACSF3 TRAF4 EIF4EBP1 RBM10
TK1 ASPSCR1 NCAPH2 PFDN1 PHPT1 CCDC102A AP1S1 LOXL4 ABLIM1 ARID5A GPX1 BCKDK RPS3 RNF26 FAM174C TMEM205 TSPAN17 RIPOR1 CENPF UQCRC1 PRAF2 HOMER3 SMIM12 MFAP2 SDF2
PI4KB MAP7D1 VPS18 RBFA SNX8 TEDC2 RAD9A SCO2 MTG1 NXT1 INTS5 JTB TMEM9 UBXN1 TMED1 NDUFAF8 MOV10 CCDC85B AP1M2 SIL1 ID1 DAG1 INTS11 NUDCD3 EEF1A2
TRAP1 PIAS3 PLEC CBX2 ARFRP1 ALOX5 BIRC5 PLEKHO1 VCP VAMP5 PUS1 FOXO6 GPR162 PTPMT1 TMEM238 AKR7A2 GAPDH RPL37A CTSL SGSM3 DNAJC5 FUZ EDN2 MKI67 ZNF48
RNF40 NDUFS2 PDK2 ZDHHC12 POLA2 CNPY4 TACC3 GSTZ1 ARL8A GALE BYSL DDX41 GEMIN6 USP5 RRM2 BOP1 CAPNS1 MAP2K2 RPS14 PTK7 SLC25A1 RTL8C TMEM214 SERPING1 ROGDI
TACO1 ATRIP CKB CDT1 UCK1 IPO13 GSN FIBP POC1A ARF5 TNNT1 FRMD8 ARHGEF39 LRRN1 PLK2 IST1 MPG DGCR6L STUB1 GALK1 RCC1L CACNB3 FTSJ3 SMG9 EXTL3
RHOF CUEDC2 INPP5J CCDC24 NOP56 RANGAP1 RANBP3 TMEM127 CHAF1A IKBKG DDX19A KLHDC3 FADS2 CERS4 NELFE FBXW5 DDB2 C1orf35 NUDT8 PTOV1 HSPBP1 MYO9B TMEM160 TANK RPS10-NUDT3
ECI1 SNRPN LOXL1 C11orf68 TPGS1 STARD10 CLU DNAJC9 PML POLD4 MDK AHNAK2 PLEKHJ1 CD81 PIH1D1 GUK1 UROS MRM3 SSC4D STXBP2 XRCC6 RGS12 WDR18 TRO MVD
MRPS11 FZR1 PIF1 EFNA4 ELOA TBC1D10A IPO4 SPTB NUBP2 TARBP2 GAMT MRPS7 EIF4E2 IMPDH2 TBC1D1 POLD2 ACTR1A CYB561D2 NDUFB10 PIGBOS1 NUP62 PRKRIP1 PLCXD1 RAB8A JOSD2
EIF6 SNRPB FASN LMF2 LSM7 COG4 ATG101 MCM5 ZSCAN2 TNFSF9 CCNF NES HMCES SMARCA4 RNPS1 BMP4 AAR2 JMJD8 PRR14 PPP1R13L EEPD1 MYL6 BABAM1 CXXC5 CISD3
PRKD2 ADGRE5 TEDC1 C8orf33 ZNF749 PICK1 ZNHIT1 JPH3 GTF3C5 PRMT2IP STK11IP C22orf39 GSTM4 PEX16 ALKBH7 PRNP PDE4A TP53I13 CAMK1 BLOC1S1 UQCR11 MPST TENT5B SNAP47 MTLN
TUBG1 UBL4A SZRD1 SCYL1 SPSB2 MRPS25 NAP1L4 ADAR URGCP-MRPS24 CDC34 PTCD1 CARD10 GPM6A VPS33B NSUN5 ILKAP THAP11 MTA3 CYTH2 OSBPL5 ORAI2 PEF1 CHST10 ZNF668 VPS37C
DHX38 SDHA EXOC3 EGLN2 NDUFA11 RPS19BP1 CST3 AFG3L2 CLIC3 HMOX2 TIPE1 PHGDH THY1 MARCKSL1 MRPS2 MEIS3 FLOT1 CSTF1 STOML2 MYBL2 MCM3 BRD3OS HMGCL ARFGAP2 KIF22
PTPN18 FAAP100 THEM6 IRS1 EPHB3 CINP CHID1 SIPA1 PDLIM1 MED25 BMS1 DTX2 KLC1 PHLDB1 C19orf81 EDF1 ZNF579 SEMA4B CKAP2L NCKIPSD CDC37 RPS15 RAB7B GSTK1 LCAT
BLCAP TRIM47 FTO TAF6L FSD1 LAMA5 MED16 MADD PWWP2B CHST12 ESYT1 TFDP1 CLPTM1L SCX DEPP1 CTDSP1 AGPAT2 ENO1 GEMIN7 TLN1 MED12 ALKBH6 RBFOX2 TWF2 TAGLN
RNF138 UBXN2A DNAJB2 CDK4 STK25 GIT1 HNRNPD FAM110A NIPSNAP1 IVD CD151 GPNMB PPP2R1A PLEKHF1 BCS1L ATOX1 GPATCH4 RAB11FIP4 POLR2F LMNB2 SLC39A3 SLC35A4 HSPB1 DHX30 SNUPN
ZSCAN29 CSNK1D PSKH1 FAM20C KANK2 COLEC12 ARPIN-AP3S2 UBAC1 YLPM1 GPS1 POLR1A KCTD14 GTSE1 CENPX HADHA DUS2 USP35 ZBTB42 SLC27A4 MXD4 CDAN1 LRP3 CD320 MIEN1 DDX56

Gene set: AC-84-QG99_1uM
Dose=1uM (Novartis)
